CPC009 MCF7 6H-vu0404997-2-10.0
Homo sapiens, Enrichr library LINCS L1000 Chem Pert

Set type: genes differentially expressed after treatment with a drug or compound
Resource: https://clue.io/

Up-regulated or higher (50):
CDC5L BMP3 APRT CALCRL GYG2 CYP2W1 EDA NRF1 IGFBP1 ALG12 ADH5 SLC29A1 TMEM230 ARID5B CDC42BPA REX1BD NR4A2 ARMC6 NOP14-AS1 VCL CLEC10A TJP1 HEXB AP2B1 NQO2
PRR16 NR4A3 VCAM1 SLC30A10 HTR5A TBC1D1 CNPPD1 IGHM ABI2 SPINK2 ALOX5AP RAB2A ATP6V0A1 KDSR PRPF18 FDPS TEAD3 LDB3 ARHGAP35 ITGA4 CDKN2A ACTL7A PLSCR2 CACNA1D BCR

Down-regulated or lower (18):
AFF3, ASB4, ASGR1, B3GALT1, C19orf53, CEP57, CETN3, DIPK2B, EML3, FKBP14, GAPDH, GTF2I, HGF, PGRMC1, PSMA7, RAI14, SKIC2, TUBB6
